Organism: Homo sapiens
Source: Enrichr library RummaGEO DrugPerturbations 2025
Set type: genes differentially expressed after treatment with a drug or compound
Resource: https://rummageo.com/

Up-regulated or higher (1118):
A4GALT, AAMDC, ABCA2, ABCA3, ABCA7, ABCC3, ABHD14B, ABHD15, ABLIM3, ABTB1, ACAD10, ACADS, ACBD4, ACCS, ACOT11, ACP6, ACSF3, ACTA2, ACTBL2, ACTMAP, ACVR2B, ACY1, ADAM10, ADAM11, ADAM8,
ADAMTS13, ADAMTS17, ADAMTS6, ADAMTS7, ADAMTSL1, ADAP1, ADCK5, ADCY6, ADGRA2, ADH6, AFMID, AGAP9, AGO4, AGPAT3, AGRN, AKR1E2, AKT3, ALDH1A3, ALDH1L1, ALDH1L2, ALDH4A1, ALDH6A1, ALDH7A1, ALG10B, ALPK1,
ALS2CL, AMFR, AMH, AMIGO2, AMT, AMTN, ANKRA2, ANKRD24, ANKRD36B, ANKZF1, ANTXR1, ANXA8L1, APAF1, APBB3, APH1B, APLP1, APLP2, APOC3, APP, ARF5, ARL2, ARL6IP1, ARLN, ARMCX2, ARPC1B,
ARPC5, ARPIN-AP3S2, ARRDC4, ARRDC5, ARSA, ARSD, ASF1B, ASPM, ATG13, ATG16L2, ATL3, ATP2B4, ATP2C2, ATP6AP2, ATP6V0A2, ATP8B3, ATP9A, ATXN1, B2M, B3GALT6, B4GALNT1, BACC1, BACE1, BBC3, BBOF1,
BBS10, BBS2, BCKDHA, BCL2L14, BCLAF3, BEST2, BET1, BMF, BMP1, BMP6, BOK, BOLA1, BRD3, BRD8, BRME1, BSDC1, BSG, BSN, BTBD2, BTBD8, BTG3, C11orf16, C12orf57, C16orf95, C16orf96,
C1orf74, C1QL1, C1QL4, C1R, C1S, C21orf58, C3orf62, C5, C5orf34, C6orf120, C6orf62, C8orf48, CABLES2, CALCOCO1, CALM2, CALM3, CAMK2N2, CAPNS1, CAPRIN2, CARMIL1, CBX2, CBX7, CCBE1, CCDC127, CCDC18,
CCDC186, CCDC188, CCDC191, CCDC196, CCDC28A, CCDC80, CCDC82, CCDC90B, CCNE1, CCNF, CCNG2, CCPG1, CCSAP, CD163L1, CD59, CD68, CD9, CD93, CD99, CDC25C, CDC42EP3, CDCA2, CDH5, CDK19, CDK5RAP3,
CDKN2C, CDPF1, CEL, CELSR3, CENPF, CENPU, CEP295, CERCAM, CERS6, CES2, CES4A, CFAP44, CFAP70, CFLAR, CGREF1, CHD6, CHKB, CHMP2A, CHPF, CHST14, CIAO3, CIRBP, CKAP2, CLDN15, CLHC1,
CLU, CLYBL, CMTM3, CMTM4, CNPY3, CNRIP1, CNTNAP1, CNTNAP3, CNTRL, COL11A2, COL18A1, COL1A2, COL4A1, COL4A2, COL5A2, COL6A1, COL6A2, COQ4, COQ8A, CORIN, COXFA4L3, CPE, CPLX1, CPM, CPNE2,
CPQ, CPT1B, CPT1C, CRAT, CRB2, CREB3L4, CRIM1, CRIP2, CROCC, CRTAC1, CSRP2, CST3, CTHRC1, CTNNBIP1, CTSB, CTSF, CTSO, CTSV, CTSZ, CTTNBP2NL, CUL7, CUX1, CUZD1, CXCL5, CXCL8,
CYB561A3, CYB5D2, CYB5R3, CYBA, CYBC1, CYBRD1, CYGB, CYP2U1, CZIB, DARS2, DBF4B, DCAKD, DCHS2, DCN, DDB2, DDX60, DECR2, DENND3, DERL3, DHDDS, DHFR2, DHRS1, DHRS11, DHX40, DHX58,
DIDO1, DKK1, DMD, DNAAF9, DNAJC4, DNER, DNPEP, DPEP2, DPY19L1, DPY19L3, DPY19L4, DRAM1, DRICH1, DSN1, DSPP, DUSP22, EAPP, EBI3, ECE1, ECHDC2, ECM1, EEF1A1, EFCAB13, EFEMP1, EFEMP2,
EFHC1, EIF4EBP2, ELAC1, ELOVL7, EMC10, EME1, ENTPD4, ERAP1, ERBB2, ERLEC1, ERMARD, ERP29, ESM1, ESYT2, ETAA1, ETV4, F2R, F8, FAAP24, FADS2, FADS6, FAM111A, FAM114A1, FAM117B, FAM149B1,
FAM167B, FAM177A1, FAM228B, FAM234A, FANCA, FASN, FBF1, FBLN1, FBLN7, FBN1, FBXL20, FBXO25, FBXO32, FBXO4, FBXO46, FBXO5, FBXO8, FBXW4, FBXW8, FCHSD1, FDXR, FGD4, FGD6, FGF13, FGGY,
FHIP2B, FHL2, FKBP10, FKBP9, FLII, FLNA, FLOT1, FMO4, FN1, FNDC10, FNDC4, FOXA3, FOXG1, FOXK1, FOXL1, FOXN3, FOXP1, FRAT1, FRS3, FST, FSTL1, FSTL4, FUCA1, G2E3, GAA,
GABBR1, GABRA4, GAL3ST4, GALNT12, GANAB, GAREM2, GARRE1, GAS2L3, GAS6, GBP1, GCA, GDNF, GDPD5, GGACT, GGT7, GIGYF1, GINM1, GLG1, GLIPR2, GLT8D1, GNAS, GOLGA8B, GOLT1B, GPCPD1, GPR137,
GPR161, GPR68, GPX4, GRM3, GRN, GSAP, GSDMB, GSDME, GSN, GSTZ1, GTF2H5, GTF2IRD2B, GTPBP2, GTSE1, GUSB, H1-0, H1-10, H2AJ, H2AX, H2AZ2, H3-3B, H6PD, HACD1, HAGH, HBP1,
HCFC1R1, HDAC6, HDDC3, HEMK1, HES4, HEXA, HGSNAT, HHIP, HINT2, HIP1, HJURP, HLA-B, HLA-C, HLA-F, HMGB2, HMGB3, HMGCL, HMGN2, HMMR, HOGA1, HOXC4, HOXD9, HP1BP3, HRCT1, HSF4,
HSPG2, HTRA1, HYI, HYLS1, IDH2, IDUA, IFIT1B, IFT140, IGF1R, IGF2BP3, IGFBP7, IGIP, IGSF9, IL24, IL27RA, IL32, IMPACT, ING4, INKA2, INPP5E, IQGAP3, IRF7, ITFG1, ITGA1, ITGA10,
ITGAV, ITGB1, ITGB2, ITGB3, ITM2B, ITM2C, JMY, JOSD2, JRKL, KATNAL2, KCNAB2, KCNJ15, KCTD18, KDELR1, KDELR2, KDELR3, KDM3B, KDM5B, KDM7A, KDR, KIAA1549L, KIF20A, KIF24, KIF2C, KIZ,
KLHDC2, KLHDC7A, KLHL22, KLHL24, KLHL36, KLHL5, KMT5B, KRABD2, KRCC1, KREMEN1, KREMEN2, KRT7, KRT86, LAMA5, LAMB3, LCAT, LCMT2, LDHC, LEMD3, LETMD1, LGALS3BP, LIMD2, LIME1, LIN7A, LMBRD1,
LMF2, LMNB2, LOX, LOXL1, LOXL2, LPAR2, LRATD2, LRP11, LTBP3, LTBP4, LYRM9, MAEA, MAGED1, MAGED2, MAMDC2, MAMDC4, MAN1B1, MAN2B1, MAN2B2, MAN2C1, MANSC1, MAP1LC3A, MAP3K6, MAPK11, MAPK12,
MARCHF2, MARCHF9, MARCKSL1, MARF1, MARVELD1, MBTPS1, MC1R, MCOLN3, MCRIP1, MDK, MDM2, MED18, MEGF6, MEGF8, MEIS3, MELTF, MESP1, METTL25B, METTL27, MFAP5, MFGE8, MFSD6, MGME1, MGST3, MIB2,
MICAL1, MICOS10-NBL1, MIF4GD, MIMS2, MKRN1, MKS1, MLLT6, MLNR, MLYCD, MMP14, MMP24OS, MMUT, MORC4, MORN4, MOV10, MPPE1, MRC2, MSRB2, MSRB3, MTARC2, MTHFSD, MTRFR, MTURN, MUTYH, MXD3,
MYC, MYEF2, MYH9, MYL12A, MYO1D, MYO6, MYOF, MYRF, NAIF1, NAPB, NAPSA, NATD1, NBDY, NBPF12, NBPF15, NBPF3, NCAM2, NCAPD2, NCAPG, NDE1, NDRG1, NDST2, NECAB3, NECAP2, NEK9,
NEMP1, NEURL1B, NFE2L3, NFKB2, NGFR, NINL, NIPAL3, NIPSNAP1, NISCH, NLRP4, NLRX1, NMUR1, NOP53, NOTCH4, NPDC1, NPEPL1, NPHP4, NPRL2, NR2C1, NRBP2, NRM, NT5C1B-RDH14, NT5E, NT5M, NUB1,
NUCB1, NUMA1, NUP210, NUSAP1, NYAP2, OBSL1, ODF2, OGA, OPLAH, ORAI3, OS9, OSBPL2, OSBPL5, OSBPL9, OSTC, P2RX4, P3H1, P3H3, P4HTM, PABPC1L, PACS2, PANX2, PAPPA, PAQR4, PARP3,
PARS2, PARVA, PATZ1, PAWR, PAX9, PBLD, PBXIP1, PCF11, PCMTD2, PCOLCE, PCSK4, PCYOX1L, PDCD4, PDE6D, PDGFC, PDIA2, PDK2, PEDS1, PEX11B, PEX6, PFKL, PGAP3, PGGHG, PGLS, PGRMC2,
PHEX, PHF19, PHF2, PHTF1, PHYH, PIDD1, PIF1, PIGC, PIGV, PIGZ, PIP5KL1, PKN3, PLCD4, PLCXD2, PLK2, PLPP5, PLPP6, PLSCR4, PLXNA2, PLXNB3, PLXND1, PMM1, PNMA2, POGLUT3, POLH,
POMT1, POTEF, PPARA, PPDPF, PPOX, PPP1R10, PPP1R13L, PPP1R3E, PPP2R3B, PRAF2, PRAP1, PRC1, PRDX5, PRKCSH, PROCA1, PRR15, PRR5L, PRRC2B, PRSS12, PRTG, PSKH1, PSRC1, PTGER1, PTGR3, PTMS,
PTN, PTPRA, PTPRF, PTPRJ, PXDN, PXMP2, PXMP4, PYGO2, QARS1, RAB15, RAB33B, RAB3B, RAB5B, RABAC1, RABL2B, RASSF7, RBL2, RCCD1, RCN3, RECQL5, REEP4, RELB, RETREG3, REXO5, RGL2,
RGL3, RGS12, RHBDF1, RHBDF2, RHCE, RHEB, RMI2, RNF103, RNF13, RNF170, RNF215, RNF44, RNPEPL1, ROBO3, ROGDI, RPA3, RPL3, RRAS, RUSF1, RXRB, RYK, S100PBP, SAC3D1, SACK1D, SAPCD2,
SCARF2, SCART1, SCG5, SCNN1D, SCO2, SDC3, SDCBP2, SDR39U1, SDSL, SEL1L3, SELENON, SEMA3C, SEMA4C, SEMA5A, SEMA6C, SEPSECS, SEPTIN5, SERINC1, SESN1, SETDB1, SEZ6L2, SFTPC, SGCB, SGSM2, SH3YL1,
SHANK1, SHISA4, SIAE, SIDT2, SIGLEC15, SIRPB2, SIX1, SIX5, SLC12A4, SLC12A7, SLC15A4, SLC16A12, SLC16A13, SLC16A8, SLC16A9, SLC1A4, SLC22A15, SLC22A17, SLC24A1, SLC25A35, SLC25A37, SLC25A45, SLC27A1, SLC27A3, SLC2A10,
SLC2A11, SLC33A1, SLC35B3, SLC35E2B, SLC35H1, SLC38A10, SLC38A2, SLC41A3, SLC43A2, SLC44A2, SLC46A3, SLC4A3, SLC4A8, SLC66A3, SLC67A1, SLC6A11, SLC71A2, SLC7A2, SLC9A7, SLC9D1, SLFN5, SMAD9, SMC1B, SMCO4, SMIM14,
SMIM19, SMKR1, SMOC1, SMPD1, SMURF2, SMYD4, SNED1, SORT1, SPACA9, SPANXB1, SPATA20, SPEG, SPG11, SPIN4, SPIRE2, SPOCK1, SPPL2B, SPSB3, SPTLC2, SREBF2, SRGAP1, SRGAP2, SSBP3, SSH3, ST3GAL3,
ST6GALNAC2, STAG3, STARD13, STAT5A, STIL, STK4, STMN1, SULF1, SULT1B1, SUMF2, SUSD1, SVEP1, SYCE2, SYCP2, SYNC, SZT2, TAFAZZIN, TAGLN, TANC2, TAOK2, TAPBPL, TBC1D15, TBCEL, TBX18, TCEA3,
TCFL5, TFPI, TGFB1I1, TGFBR1, TGM2, THAP10, THAP9, THBS1, THEM6, TIAM2, TIMP2, TIPE1, TK2, TKFC, TLCD4, TLCD5, TLE5, TM7SF3, TMBIM4, TMCO6, TMEM107, TMEM116, TMEM132A, TMEM143, TMEM169,
TMEM187, TMEM200B, TMEM229B, TMEM230, TMEM245, TMEM250, TMEM254, TMEM260, TMEM41B, TMEM42, TMEM50A, TMEM59, TMEM80, TMEM87B, TMEM8B, TMEM94, TMOD2, TMPRSS11E, TMSB10, TMSB15B, TMTC4, TMUB2, TNFRSF13C, TNFRSF25, TNFRSF6B,
TNFSF12, TNKS, TNNT1, TOP6BL, TP53, TP53I13, TP53I3, TP53INP1, TPCN2, TPM1, TRAF1, TRAPPC1, TRIM11, TRIM22, TRIM41, TRIM59, TRIM65, TRIM66, TRIM68, TRIM8, TRNAU1AP, TROAP, TRPM4, TSHZ1, TSNARE1,
TSPAN31, TSTD1, TSTD2, TTC28, TTLL1, TTLL3, TUG1, TXNIP, TYSND1, UBA7, UBALD1, UBALD2, UBE2Q2, UHRF2, ULK1, ULK2, UNKL, USP11, USP40, USP48, USP49, USP51, UVSSA, VAMP2, VEGFC,
VPS9D1, WDR45, WDR48, WDR5B, WDR81, WFDC3, WIPI1, WIPI2, WNK4, WNT5A, WSB1, WWC3, XDH, XPC, XRN1, YIPF3, YIPF4, YIPF5, YJEFN3, YPEL3, YPEL5, ZBTB16, ZBTB8A, ZC3H10, ZC3H6,
ZC3H7A, ZDHHC12, ZDHHC13, ZDHHC4, ZER1, ZFP14, ZFP30, ZFP62, ZFTRAF1, ZGRF1, ZKSCAN1, ZKSCAN8, ZMAT1, ZMAT3, ZMYM6, ZNF16, ZNF18, ZNF185, ZNF212, ZNF239, ZNF268, ZNF274, ZNF287, ZNF302, ZNF311,
ZNF319, ZNF334, ZNF33A, ZNF33B, ZNF358, ZNF362, ZNF396, ZNF397, ZNF419, ZNF425, ZNF449, ZNF485, ZNF500, ZNF510, ZNF514, ZNF517, ZNF518A, ZNF541, ZNF548, ZNF554, ZNF564, ZNF594, ZNF596, ZNF605, ZNF619,
ZNF623, ZNF646, ZNF687, ZNF691, ZNF696, ZNF70, ZNF717, ZNF746, ZNF75A, ZNF76, ZNF775, ZNF785, ZNF789, ZNF79, ZNF84, ZNF862, ZSCAN20, ZSWIM4

Down-regulated or lower (1642):
AAMP, AARSD1, AATF, ABCB6, ABCE1, ABCF1, ABCF2, ABCF3, ABHD11, ABHD17B, ABHD3, ABL2, ACACA, ACADSB, ACBD5, ACBD6, ACIN1, ACO1, ACOD1, ACSL1, ACTR1A, ACTR5, ACVR1, ACVR1C, ADA,
ADAMTS1, ADAMTS12, ADGRG1, ADH5, ADIPOR2, ADISSP, ADM, ADNP2, ADSL, AFG3L2, AGAP1, AGAP3, AGK, AGR2, AHCY, AHCYL1, AHSA1, AIFM1, AJUBA, AK1, AK2, AKAP1, AKIRIN1, AKR1C1, AKR1C2,
AKR1C3, AKT1S1, ALAS1, ALDH3A2, ALDH9A1, ALG1, ALKBH5, ALKBH8, ALYREF, AMMECR1, ANAPC1, ANK3, ANKRD13C, ANKRD40, ANKRD42, ANKRD50, ANKRD52, ANXA1, ANXA11, AP1AR, AP3D1, APEX1, APIP, APPL1, AQP3,
ARFGEF1, ARHGAP18, ARHGAP21, ARHGAP23, ARHGAP42, ARHGDIA, ARID3B, ARIH2, ARL4A, ARL6IP5, ARMC6, ARMC9, ARMCX1, ARMCX4, ARPC1A, ARPC2, ARPC5L, ARRB2, ARRDC3, ARSJ, ASCC3, ASPH, ATAD3A, ATAD3B, ATF3,
ATG16L1, ATG3, ATG4A, ATIC, ATP10D, ATP13A3, ATP1B3, ATP2A2, ATP5F1A, ATP5F1B, ATP5F1C, ATP5MC1, ATP5MC3, ATP5PB, ATP6V0D1, ATP6V1A, ATP6V1B2, ATP6V1C1, ATP6V1D, ATP7A, ATP8B1, ATXN2L, ATXN7L3, AUP1, BAG1,
BAG2, BAIAP2, BAK1, BBX, BCAT1, BCCIP, BCL2L13, BCS1L, BEX3, BHLHE40, BHMT2, BIN1, BLMH, BLTP2, BLTP3B, BMP2K, BMS1, BNIP3, BOLA2B, BOP1, BPGM, BPNT1, BRD9, BRINP3, BRIP1,
BRIX1, BRMS1L, BTBD6, BTN3A3, BUD23, BYSL, BZW2, C11orf24, C11orf98, C1orf198, C1QBP, C2CD2, C2CD2L, CACNG4, CACUL1, CACYBP, CADM2, CALM1, CALR, CAMK2D, CAMK2G, CAMKK1, CAMSAP2, CANX, CAPN15,
CAPZA2, CARD10, CARM1, CARS2, CBR1, CBX1, CBX3, CBX8, CCAR2, CCDC12, CCDC43, CCDC6, CCDC86, CCN3, CCNC, CCNH, CCNQ, CCNYL1, CCT2, CCT3, CCT4, CCT5, CCT6A, CCT7, CCT8,
CD2BP2, CDC123, CDC14A, CDC20, CDC25A, CDC26, CDC37, CDC42SE1, CDC73, CDH18, CDK14, CDK4, CDK5R1, CDKN2AIP, CDV3, CEBPB, CEBPD, CENPX, CEP164, CEP43, CERS2, CERS6, CFDP1, CHCHD10, CHCHD3,
CHD4, CHKA, CHORDC1, CHRAC1, CHUK, CIAO1, CIAPIN1, CILK1, CINP, CISD1, CISD2, CISD3, CKB, CKS2, CLCN5, CLEC16A, CLEC1B, CLINT1, CLPB, CLPX, CLTA, CLTC, CLUH, CMSS1, CNBP,
CNDP2, CNOT1, CNOT7, CNOT9, COA4, COA7, COA8, COASY, COMMD7, COMMD8, COMMD9, COPRS, COPS2, COPS3, COPS4, COPS5, COQ10B, COQ9, CORO1C, COTL1, COX10, COX5A, CPEB2, CPEB4, CPED1,
CPOX, CRACR2A, CRCP, CRKL, CRYZ, CS, CSDE1, CSE1L, CSF1, CSK, CSNK2A2, CSRNP1, CSTB, CSTF2, CTDNEP1, CTNNB1, CTNNBL1, CTPS1, CTR9, CTSC, CTTN, CTU2, CUL4A, CUTC, CWC27,
CYB561, CYB5B, CYB5D1, CYCS, CYSRT1, DAG1, DBI, DCAF13, DCPS, DCTPP1, DCUN1D3, DCUN1D5, DDHD1, DDI2, DDIAS, DDX1, DDX10, DDX18, DDX19A, DDX19B, DDX23, DDX24, DDX27, DDX39A, DDX3X,
DDX46, DDX47, DDX49, DDX54, DDX56, DENR, DESI2, DFFA, DGKZ, DHCR24, DHX15, DHX16, DHX33, DHX34, DHX37, DHX38, DHX9, DIAPH1, DIMT1, DIP2B, DKC1, DLAT, DLX2, DMAC2, DMRTA1,
DNAAF2, DNAJA1, DNAJA2, DNAJA3, DNAJC13, DNAJC5, DNAJC7, DNAJC8, DNM2, DNMT1, DNPEP, DNTTIP2, DOCK10, DOHH, DOT1L, DPEP3, DPH2, DR1, DUS1L, DUS3L, DUSP12, DUSP14, DUSP3, DUSP5, DUSP6,
DUSP7, DVL1, DVL2, DYRK3, E2F3, E2F4, E2F6, EARS2, EBNA1BP2, ECD, ECH1, ECHDC1, ECHS1, ECSIT, EDC4, EEF1D, EEF1E1, EEF1G, EEPD1, EFHD2, EFTUD2, EGFL7, EGLN1, EGLN2, EHD1,
EI24, EIF2A, EIF2B1, EIF2B3, EIF2B4, EIF2B5, EIF2S1, EIF2S2, EIF3A, EIF3B, EIF3C, EIF3H, EIF3I, EIF3J, EIF3M, EIF4A1, EIF4E, EIF4E2, EIF4G1, EIF4G2, EIF4H, EIF5AL1, EIF5B, ELAC2, ELF4,
ELL, ELOA, ELOC, ELOF1, EMC1, EMC6, EML1, EML4, EMP1, ENG, ENO1, ENOPH1, ENSA, ENTPD7, ENTR1, EPB41L1, EPS15L1, ERAL1, EREG, ERH, ESD, ESF1, ESRRA, ESYT1, ETF1,
ETFA, ETFDH, ETS2, EWSR1, EXOC1, EXOSC2, EXOSC3, EXOSC4, EZR, F3, FABP5, FAF1, FAH, FAM107B, FAM120A, FAM13A, FAM168B, FAM171B, FAM204A, FAM216A, FARSA, FARSB, FASN, FASTKD2, FASTKD4,
FASTKD5, FBL, FBXL19, FBXL7, FBXO30, FBXO33, FBXW2, FEM1C, FEN1, FER, FGFR1, FHIP1A, FHOD1, FJX1, FKBP14, FKBP4, FLNC, FMNL2, FNBP1, FNDC3B, FNIP2, FOS, FOSB, FOSL1, FOXC2,
FOXN2, FOXRED2, FPGS, FTSJ3, FUBP3, FUCA2, G0S2, GADD45GIP1, GAGE2A, GALNT5, GAPDH, GAR1, GATAD2A, GBE1, GCDH, GCLC, GCN1, GDAP2, GDE1, GDF11, GDI2, GEMIN5, GFM1, GGA2, GJB3,
GLRX2, GLRX3, GLRX5, GLS2, GLYAT, GLYR1, GMDS, GMNN, GMPR, GNA13, GNG5, GNL3, GNL3L, GNPDA1, GNS, GOLGA4, GOT2, GPAT3, GPATCH4, GPD1L, GPD2, GPN1, GPRC5B, GPS1, GRB2,
GRID1, GRPEL1, GRPEL2, GRSF1, GRWD1, GSK3B, GSPT1, GSR, GTF2H1, GTF3A, GTF3C1, GTF3C2, GTF3C4, GTF3C6, GTPBP6, GULP1, H2AZ1, HACD2, HADHA, HAPSTR1, HARS1, HAT1, HAX1, HBS1L, HCCS,
HCFC1, HDAC1, HDAC2, HDAC3, HDAC9, HDGF, HDHD5, HEATR1, HEATR3, HEXB, HGH1, HHEX, HIBCH, HIC2, HIPK1, HIPK3, HMBS, HMGB1, HMGXB3, HNRNPA2B1, HNRNPAB, HNRNPC, HNRNPH1, HNRNPH3, HNRNPK,
HNRNPL, HNRNPM, HNRNPU, HOMER1, HOOK2, HPCAL1, HPGD, HRNR, HSD17B10, HSP90AA1, HSP90AB1, HSPA14, HSPA4, HSPA5, HSPA8, HSPA9, HSPB8, HSPD1, HSPE1, HSPH1, HYCC1, IARS1, ID2, IDE, IDH1,
IDH3A, IDS, IER2, IER3, IER5L, IFRD1, IFRD2, IFT57, IGF2R, IL11, IL1RAP, IL4I1, IL6R, ILF3, IMP4, IMPDH1, IMPDH2, INA, INPP1, INPP4B, INSC, INSIG1, INTS13, INTS7, IP6K1,
IPO4, IPO5, IPO7, IPO9, IPPK, IRAK1, IRF1, IRF2BP2, IRS1, ISCA1, ISG20L2, ITGA3, ITGBL1, ITPR1, ITPRIP, JMJD1C, JPT1, JUN, JUND, KARS1, KCNH8, KDELR2, KDM1A, KDM2A, KDM5C,
KDM6B, KHSRP, KIAA0930, KIDINS220, KIF13A, KIF1C, KIF20B, KIF3B, KIF5B, KLC3, KLF10, KLF16, KLF2, KLF4, KLF6, KLF9, KLHL18, KLHL21, KLHL26, KPNA1, KPNA4, KPNA6, KPNB1, LAMTOR1, LANCL2,
LAP3, LARP1, LARS2, LCA5, LDB2, LDHA, LDHB, LDLR, LETM1, LETM2, LGALS3, LGR4, LHFPL6, LIF, LIMK1, LLPH, LMNA, LMNB2, LOC102724428, LONP1, LONP2, LPAR3, LPIN1, LRIF1, LRPPRC,
LRRC47, LRRC58, LRRC59, LRRFIP1, LRWD1, LSG1, LSM10, LSM12, LTBR, LTV1, LYAR, LYPLA2, M6PR, MACROH2A1, MAFF, MAFK, MAGEA12, MAGEA6, MAP2K1, MAP2K3, MAP3K8, MAP4K5, MAP7D1, MAPK1, MAPK6,
MAPK8IP1, MAPKAP1, MAPKAPK3, MBD1, MBNL1, MCCC1, MCCC2, MCL1, MCMBP, MCRIP2, MCTP1, MDH2, MED21, MED26, MED27, MEMO1, MERTK, MEST, METAP1, METAP2, METTL13, METTL17, METTL3, MFN1, MFSD1,
MFSD2A, MID1IP1, MIDEAS, MIDN, MIMS1, MIPEP, MKNK2, MLEC, MLF2, MLXIPL, MMACHC, MMS19, MPDU1, MPG, MPHOSPH6, MPV17, MPZ, MRFAP1, MRPL1, MRPL12, MRPL13, MRPL14, MRPL15, MRPL19, MRPL21,
MRPL3, MRPL34, MRPL35, MRPL38, MRPL39, MRPL4, MRPL40, MRPL41, MRPL42, MRPL43, MRPL47, MRPL48, MRPL52, MRPL9, MRPS18A, MRPS18C, MRPS24, MRPS27, MRPS30, MRPS34, MRPS35, MRPS5, MRPS7, MRPS9, MRS2,
MRTO4, MTA2, MTCH2, MTDH, MTHFD1, MTIF2, MTMR2, MTRR, MTSS2, MYADM, MYBBP1A, MYCBP2, MYO19, MYO1B, MYT1, NAA10, NAA15, NAA50, NAB2, NACA, NACC1, NANOS1, NANS, NARS1, NARS2,
NAT10, NAT8, NAV3, NCAPD3, NCEH1, NCKAP1, NCLN, NCOR1, NDC1, NDUFAB1, NDUFAF2, NDUFAF4, NDUFB10, NDUFV2, NEDD1, NEDD9, NELFCD, NF2, NFKBIA, NHEJ1, NHERF1, NHERF2, NIFK, NIP7, NLN,
NME1, NME2, NME7, NOB1, NOC2L, NOC3L, NOC4L, NOCT, NOL10, NOL6, NOL7, NOLC1, NONO, NOP10, NOP14, NOP16, NOP56, NOP58, NOP9, NOSIP, NPM1, NPM3, NPR2, NPRL3, NQO1,
NRAS, NRBP1, NRDC, NRP2, NSUN2, NT5C3A, NUDC, NUDCD1, NUDT15, NUDT4, NUP160, NUP188, NUP205, NUP58, NUP88, NUP98, NXF1, NXN, NXPE3, OAZ2, OLA1, OR2T12, OSR2, OSTM1, OTUB1,
OTUD1, OTUD3, OTUD4, OXA1L, OXSR1, P3H2, PA2G4, PABPC4, PACSIN3, PAG1, PAICS, PAK1IP1, PAM16, PAPOLA, PARP1, PATL1, PBDC1, PCBP2, PCDHB11, PCDHB16, PCDHGC3, PDAP1, PDCD11, PDCD2, PDCD6IP,
PDE12, PDHA1, PDHB, PDHX, PDLIM4, PDS5A, PDZD8, PECR, PEG10, PER1, PES1, PEX13, PFAS, PFDN2, PFKFB3, PFKM, PGAM4, PGAM5, PGK1, PHB1, PHB2, PHGDH, PHLDA1, PHLDA2, PHTF2,
PI4KB, PIK3R1, PIM2, PIP4K2A, PIP4P2, PIP5K1A, PITHD1, PITPNB, PITRM1, PKIB, PKIG, PKM, PLAAT3, PLCB3, PLD6, PLEKHB2, PLIN2, PLK3, PLOD2, PLPP2, PLPPR2, PLS1, PM20D1, PMPCA, PNMA1,
PNO1, PNPO, PNPT1, PNRC2, POFUT1, POGK, POLD1, POLDIP2, POLR1A, POLR1D, POLR1E, POLR2A, POLR2B, POLR2C, POLR2E, POLR2H, POLR3A, POLR3E, POLR3H, POMP, PPA1, PPA2, PPAN-P2RY11, PPARGC1B, PPIA,
PPIF, PPM1F, PPM1G, PPM1H, PPP1CB, PPP1CC, PPP1R15A, PPP1R15B, PPP1R9B, PPP2CA, PPP2R1B, PPP2R3A, PPP4R1, PPP4R3B, PPP5C, PPP6C, PPP6R1, PPRC1, PPT2, PPTC7, PPY, PQBP1, PRDX1, PRDX3, PRDX5,
PREB, PRELID1, PRELID3B, PREPL, PRIM2, PRKAG1, PRKAR2A, PRKD3, PRMT1, PRMT2IP, PRMT3, PRMT5, PRMT7, PROC, PROCR, PRP4K, PRPF19, PRPF38B, PRPF8, PRPS1L1, PRRC2C, PRRX1, PSMA1, PSMA2, PSMA5,
PSMA6, PSMA7, PSMB2, PSMB4, PSMB5, PSMB7, PSMC1, PSMC2, PSMC4, PSMC5, PSMC6, PSMD1, PSMD11, PSMD14, PSMD3, PSMD4, PSMD5, PSMD6, PSMD8, PSME2, PSME3, PSME4, PSMG1, PTBP1, PTCD3,
PTDSS1, PTER, PTGES2, PTP4A2, PTPN1, PTPN11, PTPRA, PTPRZ1, PUF60, PUM3, PUS1, PUSL1, PWP1, PWP2, PYGL, QDPR, QSOX2, QTRT2, R3HDM1, RAB11FIP1, RAB29, RAB30, RAB35, RAB5C, RAB5IF,
RAB7A, RAB8A, RABEP1, RABEP2, RABEPK, RABGGTB, RACK1, RAD23B, RAN, RANBP1, RANBP3, RANGRF, RAP1GDS1, RARA, RARS1, RASGEF1B, RAVER1, RBM14-RBM4, RBM19, RBM24, RBM28, RBM34, RBM8A, RBPMS, RCC1,
RCC1L, RCC2, RCL1, REL, RELT, RFC3, RFC5, RGCC, RGS2, RGS3, RGS4, RHOB, RIC1, RIN1, RINT1, RIOX2, RIPK2, RIPOR1, RITA1, RLF, RMC1, RNASE3, RNASEH1, RNASEH2A, RNASEH2C,
RND3, RNF10, RNF114, RNF145, RNF168, RNF19B, RNF220, RNF40, RNPS1, ROBO1, RPAP3, RPF1, RPF2, RPL14, RPL17-C18orf32, RPL18, RPL22L1, RPL23, RPL27, RPL35, RPL35A, RPL5, RPL6, RPL7, RPL7A,
RPL7L1, RPP40, RPS10, RPS13, RPS19BP1, RPS23, RPS26, RPS27A, RPS6KA1, RPS6KA4, RPS7, RPS8, RPSA, RPTOR, RPUSD1, RRAGC, RRAS2, RRP12, RRP15, RRP1B, RRP7A, RRP9, RSAD1, RSL1D1, RSL24D1,
RTCB, RTEL1, RTTN, RUVBL1, RUVBL2, RWDD1, RXFP1, RYBP, SAAL1, SAFB2, SAMM50, SAP18, SAR1A, SART3, SBDS, SBNO1, SCFD1, SCFD2, SCML1, SCRN1, SCYL2, SDCBP, SDHA, SDHB, SDHD,
SEC14L3, SEC23IP, SEC24C, SEC61B, SEH1L, SELENOI, SELENOT, SENP3, SEPTIN11, SEPTIN2, SERBP1, SERTAD1, SERTAD2, SET, SF1, SF3A1, SF3A3, SF3B4, SFXN1, SFXN3, SGK1, SGTA, SH2B3, SH3BP4, SH3BP5,
SH3D19, SH3GL1, SH3RF1, SH3RF2, SHMT2, SHOC2, SHPK, SIGMAR1, SIPA1, SIRAL1, SIRT1, SIRT2, SKI, SKIC3, SLAMF7, SLC12A2, SLC16A1, SLC16A2, SLC17A5, SLC19A1, SLC25A10, SLC25A13, SLC25A17, SLC25A21, SLC25A22,
SLC25A25, SLC25A3, SLC25A30, SLC25A32, SLC25A38, SLC25A44, SLC25A46, SLC25A5, SLC26A4, SLC2A3, SLC30A1, SLC35E4, SLC36A1, SLC38A1, SLC38A5, SLC39A6, SLC5A6, SLC6A6, SLC6A8, SLC7A5, SLC7A6, SLCO4A1, SLIRP, SLMAP, SLX9,
SMAD7, SMAP2, SMARCD1, SMG5, SMIM30, SMYD3, SNAI1, SNAPC3, SNN, SNRPA1, SNRPB, SNRPB2, SNRPC, SNRPD3, SNRPF, SNU13, SNX17, SNX2, SNX30, SNX4, SNX5, SNX6, SNX8, SOAT1, SOCS1,
SOD1, SON, SOX12, SPANXA2, SPATA2, SPG21, SPICE1, SPIRE1, SPRY4, SQSTM1, SRFBP1, SRMS, SRP68, SRP72, SRPRB, SRRT, SRSF1, SRSF2, SRSF7, SRSF9, SRXN1, SSB, SSBP1, SSR1, SSRP1,
ST13, ST6GALNAC4, STAC, STARD7, STEAP3, STIP1, STK24, STK40, STMN2, STOML2, STRADB, STRN4, STT3B, STX10, STX4, STXBP5, SUB1, SUCLA2, SUCLG1, SUGT1, SUPT6H, SURF2, SYMPK, SYN2, SYNCRIP,
SYNE3, SYT1, SYT14, SYT16, SYTL5, TAC4, TACC1, TAF13, TAF3, TAF5L, TAF6L, TAF9, TANGO6, TARBP2, TARDBP, TARS1, TASOR2, TATDN2, TBCE, TCAF2, TCEAL9, TCF7, TCF7L1, TCOF1, TCP1,
TDG, TDP1, TENT5A, TEX2, TFRC, TGFBR3, TGFBRAP1, THAP11, THOC5, THOP1, TICAM1, TIMCC, TIMM10, TIMM10B, TIMM13, TIMM17A, TIMM21, TIMM22, TIMM23, TIMM44, TIMM50, TIMM8B, TIMM9, TIPARP, TJP2,
TKT, TMCO1, TMED1, TMEM171, TMEM192, TMEM200C, TMEM33, TMEM38B, TMEM64, TMTC1, TNFAIP8L2-SCNM1, TNPO1, TNPO3, TNRC6A, TOB2, TOMM22, TOMM40, TOMM70, TONSL, TOR1AIP2, TOR3A, TP53BP2, TP53RK, TPI1, TPM3,
TRA2B, TRAF4, TRAF7, TRAK1, TRAP1, TRAPPC3, TRAPPC4, TRAPPC8, TRHDE, TRIB1, TRIM25, TRIM28, TRIM44, TRIP12, TRIP13, TRIP6, TRMT112, TRMT6, TRMU, TRUB2, TSC22D1, TSC22D2, TSC22D3, TSC22D4, TSLIG3A,
TSR1, TTC27, TTL, TTLL12, TTPAL, TUBB3, TUBB4B, TUBG1, TUBGCP2, TUBGCP4, TUFM, TWNK, TXLNG, TXN2, TXNDC17, TXNL1, TXNRD1, U2AF1, U2AF2, UAP1L1, UBA3, UBB, UBC, UBE2I, UBE2J2,
UBE2L3, UBE2M, UBE2N, UBL4A, UBN1, UBQLN1, UBQLN4, UBR3, UCHL3, UCHL5, UCK2, UGDH, UPP1, UQCRC2, URB1, URB2, USB1, USP15, USP32, USP34, USP36, USP38, USP47, USP5, USP7,
UTP18, UTP20, UTP4, UVRAG, VAC14, VAPA, VARS1, VASN, VCP, VDAC1, VDAC2, VDAC3, VDR, VEGFA, VPS26A, VPS26B, VPS37A, VPS41, VPS53, VTA1, VTI1B, WAPL, WASHC2A, WASHC2C, WASHC5,
WBP11, WDR12, WDR26, WDR3, WDR4, WDR43, WDR46, WDR5, WDR55, WDR7, WDR74, WDR75, WDR77, WDR82, WEE1, WHRN, WIPF1, WLS, WNK1, WNT7B, WNT9A, WSB2, WWC2, XIRP1, XKR3,
XPNPEP1, XPO6, XPOT, XRCC1, XRCC5, XRCC6, YARS2, YBX1, YJU2, YKT6, YME1L1, YOD1, YWHAB, YWHAE, YWHAG, YWHAQ, ZBTB2, ZBTB43, ZC3H15, ZC3H7B, ZDHHC7, ZFAND5, ZFHX4, ZFP36, ZFP36L1,
ZFP91, ZHX1, ZHX3, ZMIZ1, ZMPSTE24, ZNF106, ZNF121, ZNF207, ZNF267, ZNF367, ZNF593, ZNF614, ZNF697, ZNF804A, ZNRD2, ZYG11A, ZZZ3

Set: GSE193402 0 V 2 IMATINIB HUMAN
Study: GSE193402
